Organism: Homo sapiens
Source: CM4AI KOLF21J CRISPRi Gene Perturbation Atlas, Harmonizome

Up-regulated genes (195):
ABCC3, ACADM, ADAMTSL5, ADTRP, AEBP1, AGR2, AIPL1, AMDHD1, ANGPTL6, ANGPTL8, APOL1, ARF4, ARSH, ASB15, ASDURF, ATOH1, ATOH7, ATP5MGL, BAG1, BAX, BCO1, BDKRB2, C11orf42, C11orf87, C1orf162,
C20orf204, C5AR2, CALHM1, CAPSL, CARD18, CASP4, CCN5, CD19, CD22, CDC42SE2, CDH10, CELA1, CFAP184, CFAP299, CFI, CLPX, COL22A1, COX8C, CPA2, CRTAM, CRTC3, CTSE, CYP3A43, DCAF4L1, DHRS9,
DNMT3L, DRC11L, DRC5, DYRK1A, EMP1, ENDOU, EPN1, ERLN, ESPNL, EVPLL, FAM167A, FAM237A, FAM81A, FNDC1, FOXA1, FOXI2, FOXO3, GAL3ST3, GARIN1B, GARIN4, GLT8D1, GPR119, GPR68, GPX6, GSC2,
GTPBP2, H2BW2, HAS1, HJURP, HLA-DPA1, ICE2, IGFL2, IGIP, IL1R2, IL1RN, ILK, ITPRIPL2, KANSL1L, KCND1, KCTD10, KIF12, KL, KRTAP13-4, LHX1, LIX1, LOXL2, LPO, LSM1, LY6G6D, LYVE1,
MAP1LC3C, MDFIC2, MEGF10, MEPE, MOB1B, MST1, MTPN, MUC13, MYF5, MZB1, NAA38, NIBAN3, NOMO3, NTN3, NXPE4, OGFRL1, OR10A3, OR2AG2, OR6F1, PCDH15, PCDHA5, PCDHAC2, PCDHB10, PCDHGC4, PDE6C,
PDZD9, PFN1, PKD1L3, PKDREJ, PKP1, PLA2G12B, PLA2G4D, PLA2G4E, PNMT, PODN, PRAMEF20, PRELP, PROX2, PROZ, PRPH, PRR15L, PRRG2, PRSS21, PSMB7, PYHIN1, RCSD1, REN, RHAG, RHEX, RPS17,
RSAD2, SAA1, SCARB2, SCEL, SDR16C5, SEPTIN12, SIGLECL1, SLC44A2, SLC49A3, SLCO1C1, SLPI, SNX12, SPATA31G1, SPMAP1, SPMIP2, SRL, SRXN1, STOML3, SYTL4, TBX20, TESPA1, TEX12, TEX29, TGM1, THEMIS,
TIPE1, TM7SF2, TMEM121, TMEM80, TNFSF4, TNIP3, TREML1, TRIM50, TSNAXIP1, TSPAN19, UBE2K, UBQLNL, UGT1A8, USP27X, VPS28, WIPF2, WRAP53, ZFP3, ZNF100, ZNF648

Silenced gene: PABPC1L2B
